Set: CPC006 HCC515 24H-fluspirilen-4.21
Species: Homo sapiens
Database: Enrichr library LINCS L1000 Chem Pert
Set type: genes differentially expressed after treatment with a drug or compound
Resource: https://clue.io/

Up-regulated or higher (22):
- ADAMTS8 (ADAM metallopeptidase with thrombospondin type 1 motif 8)
- AP1S1 (adaptor related protein complex 1 subunit sigma 1)
- ATOSB (atos homolog B)
- BATF (basic leucine zipper ATF-like transcription factor)
- CCNC (cyclin C)
- CHRDL1 (chordin like 1)
- CRBN (cereblon)
- FGA (fibrinogen alpha chain)
- GNB5 (G protein subunit beta 5)
- INF2 (inverted formin 2)
- ITGA2B (integrin subunit alpha 2b)
- ITGBL1 (integrin subunit beta like 1)
- KATNA1 (katanin catalytic subunit A1)
- NEU2 (neuraminidase 2)
- NOTCH1 (notch receptor 1)
- PGGT1B (protein geranylgeranyltransferase type I subunit beta)
- PIGF (phosphatidylinositol glycan anchor biosynthesis class F)
- PTPN13 (protein tyrosine phosphatase non-receptor type 13)
- SHTN1 (shootin 1)
- TM4SF1 (transmembrane 4 L six family member 1)
- WWC2 (WW and C2 domain containing 2)
- XK (X-linked Kx blood group antigen, Kell and VPS13A binding protein)

Down-regulated or lower (11):
- ADCK2 (aarF domain containing kinase 2)
- CLDN7 (claudin 7)
- ZSCAN5A (zinc finger and SCAN domain containing 5A)
- ERN1 (endoplasmic reticulum to nucleus signaling 1)
- ZSCAN2 (zinc finger and SCAN domain containing 2)
- DHRS12 (dehydrogenase/reductase 12)
- DHRS2 (dehydrogenase/reductase 2)
- ZSWIM1 (zinc finger SWIM-type containing 1)
- ZSCAN18 (zinc finger and SCAN domain containing 18)
- NOLC1 (nucleolar and coiled-body phosphoprotein 1)
- HNRNPL (heterogeneous nuclear ribonucleoprotein L)
